Set: CPC014 PC3 24H-gr-108-10.0
Species: Homo sapiens
Database: Enrichr library LINCS L1000 Chem Pert
Set type: genes differentially expressed after treatment with a drug or compound
Resource: https://clue.io/

Up-regulated or higher (25):
AK2, ARIH1, BMP10, CACNA2D2, CEP76, CPNE6, CYP51A1, DMWD, EDA2R, EPOR, ERG, GTSE1, HSPB7, PDX1, PHKA1, PHKB, PPP1R14B, REEP4, RPA1, RPL18, RPL37, RREB1, SLC14A2, SMNDC1, TAFAZZIN

Down-regulated or lower (34):
- RUVBL1 (RuvB like AAA ATPase 1)
- RECK (reversion inducing cysteine rich protein with kazal motifs)
- LSR (lipolysis stimulated lipoprotein receptor)
- CALY (calcyon neuron specific vesicular protein)
- GOLGA2 (golgin A2)
- MYL9 (myosin light chain 9)
- ANXA2P2 (annexin A2 pseudogene 2)
- ACTB (actin beta)
- ACTG1 (actin gamma 1)
- BTC (betacellulin)
- CAMSAP1 (calmodulin regulated spectrin associated protein 1)
- DLEC1 (DLEC1 cilia and flagella associated protein)
- ASAP3 (ArfGAP with SH3 domain, ankyrin repeat and PH domain 3)
- MAPKAPK2 (MAPK activated protein kinase 2)
- NOP14-AS1 (NOP14 antisense RNA 1)
- TM9SF3 (transmembrane 9 superfamily member 3)
- ESR1 (estrogen receptor 1)
- FMO2 (flavin containing dimethylaniline monoxygenase 2)
- ALDOB (aldolase, fructose-bisphosphate B)
- PIN1 (peptidylprolyl cis/trans isomerase, NIMA-interacting 1)
- NRSN2 (neurensin 2)
- PHGDH (phosphoglycerate dehydrogenase)
- CALCRL (calcitonin receptor like receptor)
- CCL18 (C-C motif chemokine ligand 18)
- INF2 (inverted formin 2)
- EPS8 (EGFR pathway substrate 8, signaling adaptor)
- CDKN1A (cyclin dependent kinase inhibitor 1A)
- AURKA (aurora kinase A)
- MELK (maternal embryonic leucine zipper kinase)
- CES3 (carboxylesterase 3)
- DUSP3 (dual specificity phosphatase 3)
- CA4 (carbonic anhydrase 4)
- CALM1 (calmodulin 1)
- HDAC6 (histone deacetylase 6)
